TPCN1
Homo sapiens, Harmonizome dataset CM4AI KOLF21J CRISPRi Gene Perturbation Atlas

two pore segment channel 1. Voltage-gated Ca(2+) and Na+ channels have 4 homologous domains, each containing 6 transmembrane segments, S1 to S6. TPCN1 is similar to these channels, but it has only 2 domains containing S1 to S6 (Ishibashi et al., 2000 [PubMed 10753632]).[supplied by OMIM, Mar 2008] (NCBI Entrez Gene Database, 53373)

Set type: gene perturbation
Association: gene-gene perturbation associations by differential expression of gene A following perturbation of gene B
Measurement: gene expression by RNA-seq

Increased expression (248):
NT5C1A, IL17REL, SLC38A3, FGL2, HLF, ZNF534, SMIM22, P2RX7, KCNC2, KLK6, MAGIX, GJB5, ZNF324B, SQOR, SHE, FAM131C, EOMES, ADAM15, CAMK2B, CD5, MUC20, DRC5, HES7, TM4SF5, CD163,
ZNF662, AGTR1, NYAP2, BTN3A3, NR1H4, MAP3K7CL, BTN1A1, SLC26A4, ENTHD1, ACTG2, OR2J3, DLL4, NPIPA8, NAA11, PTK6, TAS2R19, PRDM16, GSTT2, RTP3, PCDHGA11, SPDYE11, GJB4, KCNJ9, SHCBP1L, PECAM1,
ARSF, NOTUM, TMEM72, TMEM71, LCN15, OR51L1, CD34, ABCC9, SPMIP10, NECTIN4, PNLIPRP2, MYH8, KRT80, PKD2L1, ANO2, OR1C1, FAM90A24, SAG, CFAP65, CCN3, TENT4A, PRR20G, MAP3K4-AS1, NHERF4, CFAP97D2,
GREP1, SMIM31, SEPTIN12, TRARG1, DEPP1, BDKRB1, WNT16, FASTKD1, LTBP2, CFAP99, MAP1LC3C, RAB44, SPATA31G1, SPDYE6, TBX22, RAET1G, HBA2, AMBN, VSX2, OR6C2, WDR93, GPR83, CNTFR, CDSN, EXOC3L1,
MC1R, DNASE2B, MSX2, TMEM235, CFHR3, SPRN, FAM209A, FAM209B, ENTPD8, ENTPD3, DRD2, IL40, MS4A7, IL1B, EPGN, C16orf78, CD53, PLEKHS1, CMTM5, C17orf107, VAX2, KISS1, ZSCAN4, KLHL41, SLC32A1,
SLC47A1, KLK3, ASTL, ITGA10, MOS, C1orf105, KCNA5, OPALIN, DRC1, ZNF831, GOLGA8M, RIIAD1, OR52N4, PSG8, HIGD2B, CFAP61, MIOX, MAGED4B, TRIM7, B4GALNT1, DLX2, LY9, PENK, CTSS, FCRL2,
FITM1, MSANTD1, PADI4, IFNK, OR1B1, MS4A12, CIB3, SYTL5, RTN4RL1, C5orf46, PTBP2, NPAS4, GH1, AMPD1, KIF27, HLA-DRB1, SERPINA10, FRMD1, FXYD3, NDEL1, PDPR, GABRA1, NSUN6, NR1D2, ZNF678,
CYP27B1, KDM4C, MTHFD1, DCDC2B, PIK3C2B, GMPR2, CDH1, CDK5R1, TIMM17A, CDC42SE2, NSMF, MTFR2, PTDSS2, CUTA, TSLIG1, ZNF461, MRPL52, MCM2, STYXL1, TMEM59, ACKR3, MYADM, UTRN, MNAT1, FBXO21,
THAP9, TNNT1, AGPS, PLEKHA3, TAF3, GABARAPL1, CEP164, DENND4B, EIF3J, RBPMS, FSTL1, FBL, LAMTOR4, AFF4, SHROOM2, B3GNT5, FBLN2, NAA40, MARCHF5, THADA, RRBP1, TGFB1I1, PKN2, RBM42, ADCY4,
HLA-G, VSTM2L, SCARA5, DRD3, CEBPB, ZFP92, LDB3, ARHGEF38, VTI1A, IPO11, PAPSS2, PDXDC1, SEC11A, SLC25A40, UBE3B, VSTM2B, RNF216, PHC2, VASN, LCA5L, NR2F6, NXT2, UROS

Decreased expression (122):
- OPTC (opticin)
- INSYN2B (inhibitory synaptic factor family member 2B)
- DPH1 (diphthamide biosynthesis 1)
- LYST (lysosomal trafficking regulator)
- C1orf116 (chromosome 1 open reading frame 116)
- KLLN (killin, p53 regulated DNA replication inhibitor)
- DDX4 (DEAD-box helicase 4)
- SGPP2 (sphingosine-1-phosphate phosphatase 2)
- LRRTM1 (leucine rich repeat transmembrane neuronal 1)
- SERPIND1 (serpin family D member 1)
- GJA5 (gap junction protein alpha 5)
- MYT1L (myelin transcription factor 1 like)
- SLC5A11 (solute carrier family 5 member 11)
- KBTBD12 (kelch repeat and BTB domain containing 12)
- OR2AG2 (olfactory receptor family 2 subfamily AG member 2)
- MUC5B (mucin 5B, oligomeric mucus/gel-forming)
- SERTM1 (serine rich and transmembrane domain containing 1)
- LGALS2 (galectin 2)
- RGPD1 (RANBP2 like and GRIP domain containing 1)
- NLRP3 (NLR family pyrin domain containing 3)
- SP7 (Sp7 transcription factor)
- TGM4 (transglutaminase 4)
- MUSK (muscle associated receptor tyrosine kinase)
- PKP1 (plakophilin 1)
- CD8B (CD8 subunit beta)
- LCP1 (lymphocyte cytosolic protein 1)
- IRF2-DT (IRF2 divergent transcript)
- CFP (complement factor properdin)
- SFRP4 (secreted frizzled related protein 4)
- GDF6 (growth differentiation factor 6)
- IFIT1B (interferon induced protein with tetratricopeptide repeats 1B)
- SLC2A2 (solute carrier family 2 member 2)
- CAPN9 (calpain 9)
- UBXN10 (UBX domain protein 10)
- PTPA (protein phosphatase 2 phosphatase activator)
- DNAAF8 (dynein axonemal assembly factor 8)
- PLEKHN1 (pleckstrin homology domain containing N1)
- SYCP1 (synaptonemal complex protein 1)
- DAO (D-amino acid oxidase)
- CXCR5 (C-X-C motif chemokine receptor 5)
- SCART1 (scavenger receptor family member expressed on T cells 1)
- PRRT1 (proline rich transmembrane protein 1)
- TXK (TXK tyrosine kinase)
- TPCN1 (two pore segment channel 1)
- REXO2 (RNA exonuclease 2)
- IFRD1 (interferon related developmental regulator 1)
- OGFOD2 (2-oxoglutarate and iron dependent oxygenase domain containing 2)
- STK40 (serine/threonine kinase 40)
- PPP1R17 (protein phosphatase 1 regulatory subunit 17)
- KATNBL1 (katanin regulatory subunit B1 like 1)
- CHRM2 (cholinergic receptor muscarinic 2)
- HSD11B1 (hydroxysteroid 11-beta dehydrogenase 1)
- CSPG5 (chondroitin sulfate proteoglycan 5)
- TAF6 (TATA-box binding protein associated factor 6)
- SOCS5 (suppressor of cytokine signaling 5)
- CDK1 (cyclin dependent kinase 1)
- ID3 (inhibitor of DNA binding 3)
- PIK3IP1 (phosphoinositide-3-kinase interacting protein 1)
- COL10A1 (collagen type X alpha 1 chain)
- DNAI4 (dynein axonemal intermediate chain 4)
- KIAA1217 (KIAA1217)
- KIF14 (kinesin family member 14)
- ZNF641 (zinc finger protein 641)
- GTF3C6 (general transcription factor IIIC subunit 6)
- ZNF135 (zinc finger protein 135)
- C12orf75 (chromosome 12 open reading frame 75)
- RDH12 (retinol dehydrogenase 12)
- SSR2 (signal sequence receptor subunit 2)
- COG3 (component of oligomeric golgi complex 3)
- PAAF1 (proteasomal ATPase associated factor 1)
- PCNX4 (pecanex 4)
- NUDCD2 (NudC domain containing 2)
- HACE1 (HECT domain and ankyrin repeat containing E3 ubiquitin protein ligase 1)
- PGAM2 (phosphoglycerate mutase 2)
- HSF5 (heat shock transcription factor 5)
- OR1F1 (olfactory receptor family 1 subfamily F member 1)
- DUSP28 (dual specificity phosphatase 28)
- RAMP3 (receptor activity modifying protein 3)
- HFE (homeostatic iron regulator)
- GDAP2 (ganglioside induced differentiation associated protein 2)
- ACTR10 (actin related protein 10)
- SPON2 (spondin 2)
- GDPD5 (glycerophosphodiester phosphodiesterase domain containing 5)
- CYP19A1 (cytochrome P450 family 19 subfamily A member 1)
- KBTBD8 (kelch repeat and BTB domain containing 8)
- DDX43 (DEAD-box helicase 43)
- RIBC2 (RIB43A domain with coiled-coils 2)
- RASA4B (RAS p21 protein activator 4B)
- FAM117A (family with sequence similarity 117 member A)
- C5AR1 (complement C5a receptor 1)
- CHD5 (chromodomain helicase DNA binding protein 5)
- NSUN2 (NOP2/Sun RNA methyltransferase 2)
- TGOLN2 (trans-golgi network protein 2)
- CCDC134 (coiled-coil domain containing 134)
- BRMS1 (BRMS1 transcriptional repressor and anoikis regulator)
- ADAM9 (ADAM metallopeptidase domain 9)
- GRIPAP1 (GRIP1 associated protein 1)
- CCDC149 (coiled-coil domain containing 149)
- INSL3 (insulin like 3)
- GPATCH8 (G-patch domain containing 8)
- XKR6 (XK related 6)
- ZNF160 (zinc finger protein 160)
- GOLIM4 (golgi integral membrane protein 4)
- RIDA (reactive intermediate imine deaminase A)
- SARAF (store-operated calcium entry associated regulatory factor)
- SLC4A8 (solute carrier family 4 member 8)
- ADRA1D (adrenoceptor alpha 1D)
- PNP (purine nucleoside phosphorylase)
- ORC3 (origin recognition complex subunit 3)
- TINF2 (TERF1 interacting nuclear factor 2)
- ZNF485 (zinc finger protein 485)
- CLPSL1 (colipase like 1)
- SRP9 (signal recognition particle 9)
- CNTNAP1 (contactin associated protein 1)
- DUSP3 (dual specificity phosphatase 3)
- USP32 (ubiquitin specific peptidase 32)
- MRPL40 (mitochondrial ribosomal protein L40)
- RPS15A (ribosomal protein S15a)
- ABHD17A (abhydrolase domain containing 17A, depalmitoylase)
- KRT18 (keratin 18)
- VCL (vinculin)
- KRT8 (keratin 8)
